# Vilazodone

Organism: Homo sapiens
Source: Enrichr library Proteomics Drug Atlas 2023
Set type: proteins whose abundance changes after treatment with a compound
Resource: https://www.nature.com/articles/s41587-022-01539-0

Up-regulated or higher (148):
ABHD2, ACAT2, ACSS2, ACTN1, ALDOA, ALPK3, ANP32B, APOB, APOE, AREG, ATP5F1B, B3GNT2, BHLHE40, BLOC1S5, BMERB1, CALCOCO2, CCDC150, CCNE2, CD46, CD63, CLDN3, COL6A3, COQ3, CYB5B, CYP51A1,
DBI, DHCR24, DHCR7, DUOX1, EEF1G, ERG28, FADS1, FASN, FAU, FDFT1, FDPS, FGF19, FKBP1A, FTH1, GALNS, GGPS1, GINM1, GJC1, GM2A, GREB1, H1-2, HERPUD1, HLA-E, HMGCR, HMGCS1,
HSD17B7, IDI1, IFITM3, ITM2B, ITM2C, JAG1, KANK3, KCNAB2, KCNN4, LAPTM4A, LDLR, LSM11, LSS, MAP1LC3B2, MMAB, MPV17L2, MPZL2, MSMO1, MT1X, MTMR4, MVK, NBR1, NCOA4, NDFIP1, NDFIP2,
NEU1, NMNAT3, NPC1, P2RX4, PAH, PCSK9, PEX7, PGAM1, PLEKHB1, PLEKHH2, PLPP2, POLR3K, PRELID1, PRR36, PTPDC1, PTPRU, PTTG1IP, RDH11, RGN, RNF130, RNF149, RNF167, RPL13, RPL22L1, RPL27,
RPL3, RPL32, RPL35, RPL36A, RPL3L, RPL6, RPL7, RPL7A, RPLP0, RPS11, RPS28, RPS9, RTN3, RWDD4, S100A16, SAYSD1, SC5D, SCARB1, SCD, SCNN1A, SDCBP, SERAC1, SLC25A1, SLC39A3, SLC49A4,
SLC71A2, SLC7A5, SNRPC, SQLE, SQSTM1, SREBF2, TAX1BP1, TEN1, TIMM22, TM7SF3, TMC4, TMEM106B, TMEM59, TMSB10, TNFRSF10B, TNFRSF10D, TPT1, TSPAN3, TSPAN5, TTYH2, TUBB1, VSNL1, ZNF616

Down-regulated or lower (146):
- AEBP2 (AE binding protein 2)
- ALDOA (aldolase, fructose-bisphosphate A)
- ALKBH7 (alkB homolog 7, RNA demethylase)
- ANKRD16 (ankyrin repeat domain 16)
- ANKRD39 (ankyrin repeat domain 39)
- ANTKMT (adenine nucleotide translocase lysine methyltransferase)
- AP5M1 (adaptor related protein complex 5 subunit mu 1)
- ARHGEF40 (Rho guanine nucleotide exchange factor 40)
- ATP2B4 (ATPase plasma membrane Ca2+ transporting 4)
- B3GNT3 (UDP-GlcNAc:betaGal beta-1,3-N-acetylglucosaminyltransferase 3)
- BCL2L12 (BCL2 like 12)
- BLM (BLM RecQ like helicase)
- CCN3 (cellular communication network factor 3)
- CCNI (cyclin I)
- CDC26 (cell division cycle 26)
- CDC37 (cell division cycle 37, HSP90 cochaperone)
- CDCA7 (cell division cycle associated 7)
- CDCA7L (cell division cycle associated 7 like)
- CDK14 (cyclin dependent kinase 14)
- CEP112 (centrosomal protein 112)
- CERS4 (ceramide synthase 4)
- CES3 (carboxylesterase 3)
- CLU (clusterin)
- COA5 (cytochrome c oxidase assembly factor 5)
- COMMD5 (COMM domain containing 5)
- CPAP (centrosome assembly and centriole elongation protein)
- CPVL (carboxypeptidase vitellogenic like)
- CRYBG2 (crystallin beta-gamma domain containing 2)
- CST3 (cystatin C)
- CYB561 (cytochrome b561)
- CYP1A1 (cytochrome P450 family 1 subfamily A member 1)
- DAB2 (DAB adaptor protein 2)
- DOHH (deoxyhypusine hydroxylase)
- DPYD (dihydropyrimidine dehydrogenase)
- DYNC2LI1 (dynein cytoplasmic 2 light intermediate chain 1)
- ECD (ecdysoneless cell cycle regulator)
- EIF5 (eukaryotic translation initiation factor 5)
- EMP3 (epithelial membrane protein 3 (MAM blood group))
- ERVMER34-1 (endogenous retrovirus group MER34 member 1, envelope)
- ETNK2 (ethanolamine kinase 2)
- F3 (coagulation factor III, tissue factor)
- FBXL6 (F-box and leucine rich repeat protein 6)
- FBXO3 (F-box protein 3)
- FZD2 (frizzled class receptor 2)
- GCSH (glycine cleavage system protein H)
- GGACT (gamma-glutamylamine cyclotransferase)
- GGCX (gamma-glutamyl carboxylase)
- GLT8D1 (glycosyltransferase 8 domain containing 1)
- GMCL2 (germ cell-less 2, spermatogenesis associated)
- GPRIN1 (G protein regulated inducer of neurite outgrowth 1)
- GRTP1 (growth hormone regulated TBC protein 1)
- HLA-F (major histocompatibility complex, class I, F)
- IFT70B (intraflagellar transport 70B)
- IGFBP6 (insulin like growth factor binding protein 6)
- KIAA0513 (KIAA0513)
- KIAA1191 (KIAA1191)
- KRT222 (keratin 222)
- LGMN (legumain)
- LIG1 (DNA ligase 1)
- LMCD1 (LIM and cysteine rich domains 1)
- MAP2 (microtubule associated protein 2)
- MCFD2 (multiple coagulation factor deficiency 2, ER cargo receptor complex subunit)
- MCM9 (minichromosome maintenance 9 homologous recombination repair factor)
- MED28 (mediator complex subunit 28)
- MIGA2 (mitoguardin 2)
- MOCS2 (molybdenum cofactor synthesis 2)
- MRPL16 (mitochondrial ribosomal protein L16)
- MRPL32 (mitochondrial ribosomal protein L32)
- MRPS18C (mitochondrial ribosomal protein S18C)
- MSL3 (MSL complex subunit 3)
- NBPF20 (NBPF member 20)
- NKX2-8 (NK2 homeobox 8)
- NOP16 (NOP16 nucleolar protein)
- NRIP1 (nuclear receptor interacting protein 1)
- NSUN5 (NOP2/Sun RNA methyltransferase 5)
- NUCB1 (nucleobindin 1)
- ODC1 (ornithine decarboxylase 1)
- OSGIN2 (oxidative stress induced growth inhibitor family member 2)
- PARP8 (poly(ADP-ribose) polymerase family member 8)
- PEX19 (peroxisomal biogenesis factor 19)
- PHLDA1 (pleckstrin homology like domain family A member 1)
- PHYH (phytanoyl-CoA 2-hydroxylase)
- PLEKHN1 (pleckstrin homology domain containing N1)
- PLPP6 (phospholipid phosphatase 6)
- POLR2I (RNA polymerase II subunit I)
- PPP1R2 (protein phosphatase 1 regulatory inhibitor subunit 2)
- PPTC7 (protein phosphatase targeting COQ7)
- PREX1 (phosphatidylinositol-3,4,5-trisphosphate dependent Rac exchange factor 1)
- PROS1 (protein S)
- PRRX2 (paired related homeobox 2)
- PTTG1 (PTTG1 regulator of sister chromatid separation, securin)
- RAB5IF (RAB5 interacting factor)
- RCHY1 (ring finger and CHY zinc finger domain containing 1)
- RGL2 (ral guanine nucleotide dissociation stimulator like 2)
- RILPL2 (Rab interacting lysosomal protein like 2)
- RNASEH2C (ribonuclease H2 subunit C)
- RNF216 (ring finger protein 216)
- SEMG2 (semenogelin 2)
- SH3BP4 (SH3 domain binding protein 4)
- SIVA1 (SIVA1 apoptosis inducing factor)
- SLC16A7 (solute carrier family 16 member 7)
- SLC37A1 (solute carrier family 37 member 1)
- SLC4A11 (solute carrier family 4 member 11)
- SLC4A3 (solute carrier family 4 member 3)
- SLC66A2 (solute carrier family 66 member 2)
- SMAD3 (SMAD family member 3)
- STEAP1 (STEAP family member 1)
- STX1A (syntaxin 1A)
- SUGCT (succinyl-CoA:glutarate-CoA transferase)
- SULF2 (sulfatase 2)
- SUPT4H1 (SPT4 homolog, DSIF elongation factor subunit)
- SYDE1 (synapse defective Rho GTPase activating protein 1)
- TAF4B (TATA-box binding protein associated factor 4b)
- TBC1D13 (TBC1 domain family member 13)
- TCEA3 (transcription elongation factor A3)
- TMBIM6 (transmembrane BAX inhibitor motif containing 6)
- TMEM223 (transmembrane protein 223)
- TOR1AIP2 (torsin 1A interacting protein 2)
- TOX2 (TOX high mobility group box family member 2)
- TPM2 (tropomyosin 2)
- TPST2 (tyrosylprotein sulfotransferase 2)
- TRAIP (TRAF interacting protein)
- TRIM16 (tripartite motif containing 16)
- TRIM35 (tripartite motif containing 35)
- TRIM36 (tripartite motif containing 36)
- TRPC4AP (transient receptor potential cation channel subfamily C member 4 associated protein)
- USP30 (ubiquitin specific peptidase 30)
- VAMP2 (vesicle associated membrane protein 2)
- VAMP3 (vesicle associated membrane protein 3)
- WDR54 (WD repeat domain 54)
- WSB2 (WD repeat and SOCS box containing 2)
- ZBTB49 (zinc finger and BTB domain containing 49)
- ZDHHC5 (zDHHC palmitoyltransferase 5)
- ZDHHC8 (zDHHC palmitoyltransferase 8)
- ZKSCAN2 (zinc finger with KRAB and SCAN domains 2)
- ZNF121 (zinc finger protein 121)
- ZNF185 (zinc finger protein 185 with LIM domain)
- ZNF205 (zinc finger protein 205)
- ZNF236 (zinc finger protein 236)
- ZNF28 (zinc finger protein 28)
- ZNF408 (zinc finger protein 408)
- ZNF552 (zinc finger protein 552)
- ZNF611 (zinc finger protein 611)
- ZNF707 (zinc finger protein 707)
- ZNF805 (zinc finger protein 805)
- ZNF814 (zinc finger protein 814)
